Organism: Homo sapiens
Source: Enrichr library L1000 Kinase and GPCR Perturbations
Set type: genes differentially expressed after knockdown, knockout, mutation or overexpression of the named gene
Resource: https://clue.io/

Up-regulated or higher (300):
PDCD11, FSHB, RAB40C, PNMA2, ADAMTSL2, UPF2, CRYBB2P1, NUDT7, TRPC5, HGC6.3, SCAI, RRP12, TRPM3, SPTLC2, SLC18A3, PTPRB, RARS2, RGR, MYO1B, OPRM1, PRO2012, PPM1H, TMEM120B, MBNL2, FAM224A,
UTP14C, KRTAP5-8, ESD, SCRN3, CACNA1B, AQP5, BICD2, CACNA1S, NIPBL, MINK1, SREBF2, MAK16, MTNR1B, SNRK, MSC, GCC2, SLC30A1, RBM26, EXOC6B, EED, GPX5, DYSF, MZF1, CARTPT, GLP1R,
SASH3, ACHE, MKI67, CNOT4, THTPA, ITFG1, RBMXL2, CNGB1, DERL1, CCDC70, REV3L, PRLH, XPNPEP1, RAB1A, VPS35L, MAP4K3, SLC19A1, WRN, MS4A2, PRKN, ZNF207, FUT5, ACSL6, TBCD, ACACB,
PTCH2, CCDC40, RNF220, PLEKHH3, FRAT1, KCNJ4, PGR, LOC646934, COL3A1, AGBL3, ITGB1, PCDHA2, BMP15, WIZ, FOXE1, TIE1, ATP6V0A2, CAND2, KRT33A, KSR1, DPP6, KCNC2, GOLGB1, CSTA, YBX3,
HSD17B2, PPIP5K2, ATP1B4, EVI5, PODXL2, KCNH4, NDST1, PTPN21, PRY, CHD9, SPAG11A, HSPG2, USP8, TULP1, RFC1, LAMB2, ESRRA, PCDHA5, IZUMO4, H2AC15, EMC6, H2AC18, SLC6A11, GBA3, SLC12A4,
PTPN13, TRBC2, H4C11, REC8, STAU1, MCF2L2, KRT16, C1orf115, LTC4S, WWC1, BRAP, IKZF4, GSK3A, MECR, CSNK1G1, ABCB4, PPIEL, P2RY1, CCNF, CKS2, RFPL1S, AQR, EPN1, SPP2, MAP4,
CDC16, CEP43, HOXA7, NOS2, SIAH1, DCTN2, ANKFY1, IFT140, POLR2A, CPLX2, CEP164, RUVBL1, CASP9, ZNF142, AQP3, RPS5, SETD1A, INE1, TIMM23, SPIDR, USP6NL, GUCY2F, BCL2L10, H3C11, QTRT2,
FGF13, SCFD1, AGAP2, KRT35, TEX28, PCDH11X, OPTN, PMS2P3, NRSN2, STEAP1, LOC440792, DENR, ADGRV1, TRPM8, ZNF362, ABCB7, PNLIPRP2, NPPB, ALS2CL, HADHA, ZBTB18, TUBA8, AFDN, RET, ABCC5,
C1orf35, APBA3, RHEB, POLR3G, RANGAP1, KLK14, ALDOC, MTO1, KCNA2, KLHL36, GPR88, SYN2, ANO10, HDAC2, ZSCAN12, PDE10A, CT62, ENTPD2, HAAO, MAN2A2, TSPAN2, TUB, HRH4, VDAC1, RINT1,
LBX1, NHLH2, TALDO1, MLLT11, ABLIM1, MRPL41, RASGRP2, CYP4F2, MANBA, PCDHGB6, NDRG2, KCNQ4, PPP2R5D, ADAMTS8, GSTM5, CCDC82, CEP72, LHX5, PIP4K2B, DAPK2, PDPR, ZNF236, HSP90B1, EPO, NRP2,
STT3A, UTF1, FASTKD2, CCDC92, DROSHA, RBM19, AMELX, H4C7, UTP6, LENEP, FCGR1A, ALX4, MAP3K12, HNRNPU, OR3A2, COPG1, CCDC57, APBA1, MMP16, MYOG, MATN4, CEP152, DNASE2B, HEATR1, SCTR,
TMEM208, RASGRP3, NDUFS1, IGF2R, MAP6D1, MYCN, MUSK, KIAA0087, TLX2, C11orf71, SLTM, SEMA6C, MYOZ2, ZNF446, RAX, ABCB11, ZCCHC10, GNAT3, ZNF234, DCLK1, PSEN2, TRIM29, HECTD4, ITGB6, LOC100130741

Down-regulated or lower (300):
A4GNT, ABCB6, ACADVL, ACO2, ADAM11, ADAMTS6, ADARB1, ADCYAP1, AIPL1, ALG12, ANGPTL8, ANKRD12, AP2B1, AP4E1, APBA2, APOE, ARHGAP44, ARIH2, ARSB, ASCL1, ASIP, ATRNL1, ATXN3, ATXN3L, ATXN8OS,
B3GALT5, BAHD1, BLOC1S1, BTC, C14ORF56, C1QTNF1, C3orf36, CA5B, CALML3, CARF, CASP7, CASR, CCDC177, CCNP, CD209, CD44, CDC50B, CDON, CEBPE, CHD2, CHD5, CHST4, CLDN14, CLOCK, CLP1,
CMKLR1, COLEC10, COPS7A, CRYBA2, CRYGA, CTNNB1, CYTH2, DDI2, DELEC1, DESI2, DHX35, DIAPH3, DRC3, DSTNP2, DVL1, E2F1, EDA, EFHC2, EN1, ERI3, EYA3, FAM131B, FAM13C, FAM76A, FAM86C1P,
FBXO4, FER1L4, FGF18, FOXN1, FOXP3, FRAS1, FUCA1, FZD9, GABARAPL3, GAP43, GAPVD1, GCNT4, GEMIN7, GMEB2, GML, GNGT1, GP5, GPR107, GPR12, GPR17, GRIN2A, GRK4, GTF2H3, GUCA1A, H2BC15,
H3C6, HACD3, HAUS2, HTR1B, IFNA1, IFNA4, IFNA5, IL10RB, IL12A, IL12RB1, IL17RC, IL2, IL7R, ITGA2, KCNJ1, KEL, KIAA0040, KIF1C, KIR2DL1, KIR2DL3, KLHL22, KRT12, KRTAP5-9, KRTAP9-9, LAMB4,
LARGE1, LGI2, LHX3, LINC00652, LINC00837, LINS1, LOC100130354, LOC100131298, LOC100507619, LOC441601, LPAR3, MAGEC3, MAPKAPK3, MAPKAPK5-AS1, MATCAP2, MC5R, MCHR1, MED4, METTL16, MFSD11, MGC2889, MICB, MID2, MIEF1, MLXIP,
MNAT1, MRPS10, MS4A5, MTRF1L, MUC2, MYO7B, NALF1, NCKAP1L, NEUROG1, NKX2-2, NKX3-2, NOL9, NR2C2, NUP160, NUP88, NXPH4, ODAM, OR10H3, OR10J1, OR2S2, OR3A1, OR6A2, OR7E87P, P2RY4, PAGE4,
PAK5, PARVB, PAX4, PBOV1, PCDHB1, PCDHB8, PCDHGB5, PCID2, PCYT1A, PDE3B, PDE4C, PDE4DIP, PDE7B, PDGFD, PDSS2, PEX5L, PF4V1, PHTF1, PIGP, PKD1, PKDREJ, PLA2G6, PLEK2, PLEKHA5, PLEKHM1,
PNPO, POFUT2, POLR2J, POP1, POU4F2, PPIL6, PPP1R2C, PRDM10, PRKAA2, PRND, PRPF18, PRR14, PRRG2, PSG11, PSMC3IP, PTPRA, PTPRJ, PURG, PYGM, RAD9A, RASA2, RBM12B-AS1, RBM28, RBP3, RELA,
RFX3, RGP1, RMND5B, RNF17, ROM1, RSPH14, SCAF11, SCIN, SEMG1, SGCG, SHOX, SLC20A2, SLC25A30, SLC30A4, SLC39A1, SLC5A12, SLC9A3, SLC9A7, SMG7-AS1, SMIM2, SMYD2, SOX14, SP4, SPAST, SPIN1,
SPRYD7, SPTLC3, SSPN, SSX7, ST6GALNAC2, ST6GALNAC5, ST7L, SZRD1, TACR1, TAS2R13, TAS2R3, TCP10L, TES, TFDP2, TFDP3, TLL2, TNFRSF10D, TNP1, TOR1A, TPI1, TRIM15, TRMT44, TRNAU1AP, TRPM1, TRPM6,
TSGA10, TSSC4, TSSK1B, TTC3, TTF1, TUBB7P, UBE2L3, UGGT1, UMOD, USP11, WDR76, ZBTB48, ZCCHC4, ZFP30, ZIC4, ZNF384, ZNF408, ZNF440, ZNF609, ZNF674, ZNF778, ZNF80, ZSCAN5A, ZSWIM1, ZXDB

Gene set: LGR6 knockdown 96h HCC515
